CRCGN015_HEPG2_48H:I12
Homo sapiens, Harmonizome dataset Carcinogenome Chemical Perturbation Carcinogenicity Signatures

aroclor 1260 10.65 um perturbation at 48 h in HEPG2 (Carcinogenome)

Set type: small molecule perturbation
Association: gene-small molecule perturbation associations by differential expression of gene following small molecule perturbation
Measurement: gene expression by L1000 assay

Increased expression (7):
UBE2A, ABHD6, GNAI1, NOL3, EVL, PIGG, IKBKB

Decreased expression (15):
- THAP11 (THAP domain containing 11)
- LYPLA1 (lysophospholipase 1)
- S100P (S100 calcium binding protein P)
- LYPLA1-TCEA1 (LYPLA1-TCEA1 readthrough)
- PSMD10 (proteasome 26S subunit, non-ATPase 10)
- WASHC4 (WASH complex subunit 4)
- CIAPIN1 (cytokine induced apoptosis inhibitor 1)
- DNAJC15 (DnaJ heat shock protein family (Hsp40) member C15)
- PECR (peroxisomal trans-2-enoyl-CoA reductase)
- NKIRAS2 (NFKB inhibitor interacting Ras like 2)
- ARL2BP (ARF like GTPase 2 binding protein)
- BNC2 (basonuclin zinc finger protein 2)
- MRPL15 (mitochondrial ribosomal protein L15)
- IGFBP7 (insulin like growth factor binding protein 7)
- CTBS (chitobiase)
